Organism: Homo sapiens
Source: Enrichr library LINCS L1000 Chem Pert
Set type: genes differentially expressed after treatment with a drug or compound
Resource: https://clue.io/

Up-regulated or higher (112):
- AAK1 (AP2 associated kinase 1)
- AASS (aminoadipate-semialdehyde synthase)
- ABR (ABR activator of RhoGEF and GTPase)
- AGK (acylglycerol kinase)
- ALDH3A2 (aldehyde dehydrogenase 3 family member A2)
- ALG12 (ALG12 alpha-1,6-mannosyltransferase)
- ANXA2P2 (annexin A2 pseudogene 2)
- APAF1 (apoptotic peptidase activating factor 1)
- APMAP (adipocyte plasma membrane associated protein)
- APOE (apolipoprotein E)
- ARHGAP33 (Rho GTPase activating protein 33)
- ARHGEF15 (Rho guanine nucleotide exchange factor 15)
- ARIH1 (ariadne RBR E3 ubiquitin protein ligase 1)
- ATAD2 (ATPase family AAA domain containing 2)
- ATP1A1 (ATPase Na+/K+ transporting subunit alpha 1)
- ATP2B1 (ATPase plasma membrane Ca2+ transporting 1)
- ATP2C1 (ATPase secretory pathway Ca2+ transporting 1)
- ATP5F1D (ATP synthase F1 subunit delta)
- ATP6V0A1 (ATPase H+ transporting V0 subunit a1)
- BHLHE40 (basic helix-loop-helix family member e40)
- CALY (calcyon neuron specific vesicular protein)
- CAPN10 (calpain 10)
- CAPRIN1 (cell cycle associated protein 1)
- CCL17 (C-C motif chemokine ligand 17)
- CCND2 (cyclin D2)
- CEP76 (centrosomal protein 76)
- CFLAR (CASP8 and FADD like apoptosis regulator)
- CLDN15 (claudin 15)
- CLIP1 (CAP-Gly domain containing linker protein 1)
- COL4A3 (collagen type IV alpha 3 chain)
- CPD (carboxypeptidase D)
- CRY2 (cryptochrome circadian regulator 2)
- CYP51A1 (cytochrome P450 family 51 subfamily A member 1)
- DCAF11 (DDB1 and CUL4 associated factor 11)
- DDX52 (DExD-box helicase 52)
- DHX38 (DEAH-box helicase 38)
- DKFZP434A062 (uncharacterized LOC26102)
- DMTN (dematin actin binding protein)
- DNMT3L (DNA methyltransferase 3 like)
- DNTTIP2 (deoxynucleotidyltransferase terminal interacting protein 2)
- DTX2 (deltex E3 ubiquitin ligase 2)
- EDA (ectodysplasin A)
- EIF4B (eukaryotic translation initiation factor 4B)
- EN1 (engrailed homeobox 1)
- ENDOU (endonuclease, poly(U) specific)
- EPOR (erythropoietin receptor)
- FOXC2 (forkhead box C2)
- GCLC (glutamate-cysteine ligase catalytic subunit)
- GNAI3 (G protein subunit alpha i3)
- GYS1 (glycogen synthase 1)
- HIGD1B (HIG1 hypoxia inducible domain family member 1B)
- HIGD2A (HIG1 hypoxia inducible domain family member 2A)
- HOMER2 (homer scaffold protein 2)
- HSPH1 (heat shock protein family H (Hsp110) member 1)
- IDUA (alpha-L-iduronidase)
- IMPDH1 (inosine monophosphate dehydrogenase 1)
- INF2 (inverted formin 2)
- ING1 (inhibitor of growth family member 1)
- INTS1 (integrator complex subunit 1)
- KAT7 (lysine acetyltransferase 7)
- KCNK5 (potassium two pore domain channel subfamily K member 5)
- KCNMA1 (potassium calcium-activated channel subfamily M alpha 1)
- KCNQ2 (potassium voltage-gated channel subfamily Q member 2)
- KIF15 (kinesin family member 15)
- LAP3 (leucine aminopeptidase 3)
- MACO1 (macoilin 1)
- MELK (maternal embryonic leucine zipper kinase)
- MLEC (malectin)
- MSX1 (msh homeobox 1)
- NALF2 (NALCN channel auxiliary factor 2)
- NEU2 (neuraminidase 2)
- NOS3 (nitric oxide synthase 3)
- NOTCH1 (notch receptor 1)
- NOX4 (NADPH oxidase 4)
- NPEPL1 (aminopeptidase like 1)
- NPRL3 (NPR3 like, GATOR1 complex subunit)
- NRG1 (neuregulin 1)
- NRXN3 (neurexin 3)
- PGAM1 (phosphoglycerate mutase 1)
- PHKB (phosphorylase kinase regulatory subunit beta)
- PKLR (pyruvate kinase L/R)
- POLD4 (DNA polymerase delta 4, accessory subunit)
- PPFIBP1 (PPFIB scaffold protein 1)
- PPP1R14B (protein phosphatase 1 regulatory inhibitor subunit 14B)
- PRAMEF11 (PRAME family member 11)
- PRNP (prion protein (Kanno blood group))
- PROM1 (prominin 1)
- PRY (PTPN13 like Y-linked)
- PTK2B (protein tyrosine kinase 2 beta)
- PTMA (prothymosin alpha)
- PUF60 (poly(U) binding splicing factor 60)
- REEP4 (receptor accessory protein 4)
- RNF34 (ring finger protein 34)
- RPAIN (RPA interacting protein)
- SLC14A2 (solute carrier family 14 member 2)
- SMPD1 (sphingomyelin phosphodiesterase 1)
- SORBS3 (sorbin and SH3 domain containing 3)
- SUB1 (SUB1 regulator of transcription)
- SYNRG (synergin gamma)
- TAX1BP1 (Tax1 binding protein 1)
- TBC1D1 (TBC1 domain family member 1)
- TJAP1 (tight junction associated protein 1)
- TM2D3 (TM2 domain containing 3)
- TMEM156 (transmembrane protein 156)
- VAV3 (vav guanine nucleotide exchange factor 3)
- WASHC3 (WASH complex subunit 3)
- XK (X-linked Kx blood group antigen, Kell and VPS13A binding protein)
- ZNF148 (zinc finger protein 148)
- ZNF329 (zinc finger protein 329)
- ZNF492 (zinc finger protein 492)
- ZZEF1 (zinc finger ZZ-type and EF-hand domain containing 1)
- ZZZ3 (zinc finger ZZ-type containing 3)

Down-regulated or lower (54):
- ABCE1 (ATP binding cassette subfamily E member 1)
- ABCG1 (ATP binding cassette subfamily G member 1)
- ADCY2 (adenylate cyclase 2)
- AFF3 (ALF transcription elongation factor 3)
- AIMP2 (aminoacyl tRNA synthetase complex interacting multifunctional protein 2)
- ATN1 (atrophin 1)
- ATXN7L1 (ataxin 7 like 1)
- AURKA (aurora kinase A)
- BEX4 (brain expressed X-linked 4)
- BMP1 (bone morphogenetic protein 1)
- BMP7 (bone morphogenetic protein 7)
- BTBD7 (BTB domain containing 7)
- C2 (complement C2)
- CBFA2T2 (CBFA2/RUNX1 partner transcriptional co-repressor 2)
- CD86 (CD86 molecule)
- CDH4 (cadherin 4)
- CDKL5 (cyclin dependent kinase like 5)
- CLEC7A (C-type lectin domain containing 7A)
- CNTNAP1 (contactin associated protein 1)
- COPB2 (coat protein complex I subunit beta 2)
- CPNE6 (copine 6)
- CPOX (coproporphyrinogen oxidase)
- CSNK1A1 (casein kinase 1 alpha 1)
- DAXX (death domain associated protein)
- DDR1 (discoidin domain receptor tyrosine kinase 1)
- DDX6 (DEAD-box helicase 6)
- DNPH1 (2'-deoxynucleoside 5'-phosphate N-hydrolase 1)
- DPP6 (dipeptidyl peptidase like 6)
- DPY19L2P2 (DPY19L2 pseudogene 2)
- EED (embryonic ectoderm development)
- EGFR (epidermal growth factor receptor)
- EIF5A (eukaryotic translation initiation factor 5A)
- ERAP1 (endoplasmic reticulum aminopeptidase 1)
- FERMT2 (FERM domain containing kindlin 2)
- FGF18 (fibroblast growth factor 18)
- FKBP4 (FKBP prolyl isomerase 4)
- FUT9 (fucosyltransferase 9)
- FXR2 (FMR1 autosomal homolog 2)
- GRID2 (glutamate ionotropic receptor delta type subunit 2)
- HERC1 (HECT and RLD domain containing E3 ubiquitin protein ligase family member 1)
- HLA-B (major histocompatibility complex, class I, B)
- IFNA2 (interferon alpha 2)
- KDSR (3-ketodihydrosphingosine reductase)
- MRPL19 (mitochondrial ribosomal protein L19)
- NMT1 (N-myristoyltransferase 1)
- NUP133 (nucleoporin 133)
- OXCT1 (3-oxoacid CoA-transferase 1)
- PSME2 (proteasome activator subunit 2)
- RAB11FIP2 (RAB11 family interacting protein 2)
- RIGI (RNA sensor RIG-I)
- RXYLT1 (ribitol xylosyltransferase 1)
- SPX (spexin hormone)
- STAT5B (signal transducer and activator of transcription 5B)
- TIMM9 (translocase of inner mitochondrial membrane 9)

Set: CPC014 PC3 6H-stock1n-27488-10.0
